# GPR137 knockdown 96h A375

Organism: Homo sapiens
Source: Enrichr library L1000 Kinase and GPCR Perturbations
Set type: genes differentially expressed after knockdown, knockout, mutation or overexpression of the named gene
Resource: https://clue.io/

Up-regulated or higher (300):
AAMDC, ABCB11, ACBD4, ACKR2, ACOXL, ACRV1, ACSBG2, ACTL7B, ADD1, AKAP4, ALOXE3, ANKMY1, ANKRD40CL, ANXA2P3, APBA1, ARAP1, ASIC2, ASXL1, ATF7, ATOH1, ATP2B3, ATXN3L, BAZ2B, BMP8A, BMP8B,
BRD7P3, BRF1, BTG4, BTN2A3P, CASP10, CATSPERG, CATSPERZ, CCDC57, CCDC70, CDC14A, CDK5RAP1, CDKL5, CDX4, CENPO, CFAP68, CFL1, CHD4, CHRNE, CNR2, COL11A2, CPA4, CREBZF, CRHR1, CRYGD, CSDC2,
CST8, CTNNA3, CYP2A6, CYP2A7, CYP4F11, CYSLTR1, DAB1, DAPK2, DHX58, DIAPH2-AS1, DKKL1, DLX4, DMWD, DNAAF8, DOCK5, DOCK9, EAPP, EEF1G, EFCC1, EPHA1, EPHB3, ETNK2, EXTL1, FAM110D, FAM224A,
FGF22, FGF8, FLJ13224, FOXD2, FOXD3, FOXH1, FOXL1, FOXN1, FZD9, GABRA3, GABRR2, GDAP2, GDF11, GEMIN7, GHR, GNAT3, GPC1, GPR135, GRIP1, GSN-AS1, GTF2A1, GUCY1B2, H3-4, H3C11, HABP4,
HCRTR1, HEXA-AS1, HLA-DRB6, HNF4A, HNF4G, HOXB8, HOXD9, HTR3B, HTT, IFNA6, IGH, IGLV6-57, IKZF4, IL36A, INPP1, INPP5K, IRGQ, ITGA9, IVD, KCNAB3, KCNH1, KCNMB3, KCTD2, KHDRBS1, KIF26B,
KLHL3, KPLCE, KRT35, KRT38, KRT8P12, KRTAP5-9, LCT, LDHAL6B, LIM2, LINC00260, LOC100129648, LOC100131825, LOC100507164, LRP6, LRRC20, LRRN2, MACO1, MAGEC3, MAP3K13, MAP3K9, MASP2, MBL1P, MCF2, MED14, MEX3D,
MGAT5, MGST2, MKRN3, MPL, MROH7, MS4A2, MTOR, MTRF1L, MUSK, MYO1D, MYO7A, NAG18, NBR1, NECAB2, NECTIN1, NEU2, NEU3, NEUROG3, NF1, NFKBIL1, NIPAL3, NOS2, NOX3, NR2F6, NR5A1,
NR6A1, NT5M, ODF1, OR1A2, OR2H1, OR2H2, OTUD7B, OXT, PADI1, PAK1, PAK6, PCSK6, PDE11A, PDZD7, PEX6, PFKFB2, PHF2, PHF24, PHF3, PHLPP1, PHYHIP, PI15, PLEKHH3, PMS2P4, PRDM9,
PRKG2, PRPF18, PRPS1L1, PRSS1, PRSS53, PYGO1, RAB11A, RBMY2FP, RDH8, REG1CP, RGR, RGS11, RHEB, RHO, RNF40, ROS1, RPA4, RPL13, RPL13A, RPL19, RPL24, RPL3, RPL34, RPL37, RPL4,
RPL41, RPL6, RPL7A, RPS13, RPS18, RPS19, RPS20, RPS23, RPS24, RPS3, RPS4X, RPS6, RSF1, RSU1, RUNX2, SCN4A, SCN7A, SEMA4F, SERGEF, SH3TC2, SLC24A1, SLC25A42, SLC4A10, SLC66A1, SLC6A20,
SLC9A5, SMCP, SMG6, SMURF1, SNED1, SNTG2, SNW1, SNX1, SOCS7, SOX14, SPTAN1, SPTBN1, ST3GAL4, TACR1, TBX10, TBX5, TCF20, TCP11, TEX13B, TK2, TMEM212, TMLHE, TMUB2, TNNI3K, TNP2,
TPP2, TPT1, TRIM15, TRIM33, TRMT9B, TRPA1, TRPC3, TRPC7, TRPV5, TSC22D2, TSPY1, TSSK1B, UBQLN3, VIPAS39, XBP1, XCR1, YIF1B, YLPM1, ZC3H7B, ZIC4, ZNF391, ZNF460, ZNF550, ZNF780B, ZNF81

Down-regulated or lower (300):
ABI3BP, ACKR5, ADAM18, ADAM22, ADAM7, ADAMTS6, ADGRB3, ADPRH, ADRA1D, AFF2, AGGF1, AIPL1, AKAP17A, ANAPC2, ANP32CP, AP4S1, APEX2, APOL5, ARHGAP24, ARK2N, ARSB, ATG12, ATP5MC2, ATP8B3, AVPR1A,
B3GALT1, BANP, BIN3-IT1, BMP3, BRWD1, CA5BP1, CARD14, CBX8, CCDC121, CCDC177, CCR4, CDKL3, CENPT, CEP162, CEP41, CFAP70, CHAT, CHRNA6, CHST4, CLSPN, CLTA, CNTNAP3B, CPSF1, CR1, CRCP,
CRISP1, CRYBB1, CRYBB2, CRYGA, CTAGE11P, DCP1A, DDO, DDX3X, DEFB126, DHX29, DIMT1, DLGAP1, DLGAP2, DMC1, DNAJC11, DPH5, DSCR4, DUS2, DUSP21, EDA, EDDM3A, EDDM3B, EFCAB6, EFHC2, EFR3B,
ELAC1, ELAC2, EPHA5, EPO, EPS15L1, EVI5, EXOC3, FAM120A, FAM153A, FAM66D, FKBP15, FLJ11710, FMO6P, FRAS1, GABRQ, GAD2, GAGE1, GAS8-AS1, GFM1, GIN1, GLI2, GNA13, GNPDA1, GOLGA6A, GPT,
GRM1, GTF2H1, GTPBP10, GUCY1A2, GUCY2D, HAUS7, HCCS, HCG4B, HCN4, HERC4, HPS1, HS3ST3B1, IFNA14, IFNA16, IFT122, IGFLR1, IKBKB, IL25, ISCA1, ITIH4, KCNA1, KCNB2, KCTD20, KDM4C, KIAA1549L,
KIAA1654, KIF24, KIR2DL1, KLHL22, KRI1, KRT83, LGI1, LGI2, LINC00474, LINC00652, LINC01587, LMTK2, LOC100507009, LRRC14, LRRC37BP1, MAN1A2, MAPK1IP1L, MAT2A, MBTPS2, MC3R, MCM3AP, MED27, MEGF6, METTL8, MGC2889,
MIIP, MIS12, MMP27, MOGAT2, MTERF4, MTRF1, MUS81, MYCNOS, NCKIPSD, NELFB, NFATC2IP, NFKB2, NISCH, NPAS3, NPY2R, NR2E3, NTNG1, NUP188, NUP214, NUP88, NYX, OCLM, ODAD2, ONECUT1, OPRD1,
OR10H2, OR11A1, OR12D3, OR2B6, OR3A1, OR7A10, OR7E19P, OR7E24, OSGIN2, P2RX2, PANK4, PCDHB8, PCDHGB5, PCDHGB6, PDE6H, PFKFB4, PHEX, PIAS2, PKNOX1, PLCB2, POLE3, PON1, POU3F2, PPARA, PPBPP2,
PPP2R2B, PPP2R3C, PPP2R5E, PRDM11, PREX2, PRKAA2, PRKACG, PRPF4, PSME2, PVT1, PYHIN1, QPCTL, RARS2, RBBP9, RBM48, REM1, RFXAP, RNF185, RNH1, RPGRIP1, RPL17, RPL32, RPLP0, RPS27, RPS6KA6,
RPUSD2, RRN3P1, RRP1B, SAP30, SCAND2P, SCN11A, SETDB1, SFI1, SIGLEC7, SIRT4, SLC25A22, SLC25A30, SLC34A1, SLC35F6, SLC5A4, SMAD5-AS1, SMAD9, SNTB2, SNX27, SOX30, SPAG11B, SPAM1, SPINT3, SQSTM1, SSTR4,
SSX7, STUB1, SUPT7L, SUV39H2, TAAR2, TAF1C, TARS2, TCERG1, TEX41, TFIP11, THAP9, TKT, TM9SF3, TMEM53, TMSB10, TRBV10-2, TRD, TRIM23, TRIM48, TRIO, TRMO, TRMT1, TRMT44, TUB, TUBGCP2,
UEVLD, USH2A, USP27X, USP53, UTY, VAC14, VNN2, WFDC8, ZBTB14, ZBTB25, ZBTB48, ZBTB6, ZCCHC4, ZFP2, ZFP37, ZFR2, ZFYVE26, ZKSCAN3, ZNF205-AS1, ZNF221, ZNF235, ZNF287, ZNF79, ZNF816, ZP2
